Organism: Homo sapiens
Source: Harmonizome dataset LINCS L1000 CMAP Signatures of Differentially Expressed Genes for Small Molecules
Set type: small molecule perturbation
Association: gene-small molecule associations by differential expression of gene following small molecule perturbation
Measurement: gene expression by L1000 assay

Increased expression (79):
- 1060P11.3
- AARS1 (alanyl-tRNA synthetase 1)
- ALDH1A1 (aldehyde dehydrogenase 1 family member A1)
- ALDH2 (aldehyde dehydrogenase 2 family member)
- ASNS (asparagine synthetase (glutamine-hydrolyzing))
- ASS1 (argininosuccinate synthase 1)
- ATF4 (activating transcription factor 4)
- AUTS2 (activator of transcription and developmental regulator AUTS2)
- BASP1 (brain abundant membrane attached signal protein 1)
- BLNK (B cell linker)
- CAPG (capping actin protein, gelsolin like)
- CARS1 (cysteinyl-tRNA synthetase 1)
- CBR3 (carbonyl reductase 3)
- CBS (cystathionine beta-synthase)
- CCNG2 (cyclin G2)
- CHAC1 (ChaC glutathione specific gamma-glutamylcyclotransferase 1)
- CHIC2 (cysteine rich hydrophobic domain 2)
- CITED2 (Cbp/p300 interacting transactivator with ED-rich tail 2)
- CLIC4 (CLIC family member 4)
- CLU (clusterin)
- COG5 (component of oligomeric golgi complex 5)
- COL3A1 (collagen type III alpha 1 chain)
- CRYAB (crystallin alpha B)
- CTDSP2 (CTD small phosphatase 2)
- DACH1 (dachshund family transcription factor 1)
- DDIT3 (DNA damage inducible transcript 3)
- DDIT4 (DNA damage inducible transcript 4)
- DHRS3 (dehydrogenase/reductase 3)
- DHRS7 (dehydrogenase/reductase 7)
- DUOX2 (dual oxidase 2)
- EFEMP1 (EGF-like fibulin extracellular matrix protein 1)
- EIF5 (eukaryotic translation initiation factor 5)
- EREG (epiregulin)
- ETS1 (ETS proto-oncogene 1, transcription factor)
- EZR (ezrin)
- FHL1 (four and a half LIM domains 1)
- GAB2 (GRB2 associated binding protein 2)
- H1-0 (H1.0 linker histone)
- H4C3 (H4 clustered histone 3)
- HLA-DQA1 (major histocompatibility complex, class II, DQ alpha 1)
- IDO1 (indoleamine 2,3-dioxygenase 1)
- IL15 (interleukin 15)
- INPP1 (inositol polyphosphate-1-phosphatase)
- KLF6 (KLF transcription factor 6)
- KLHDC2 (kelch domain containing 2)
- KLK5 (kallikrein related peptidase 5)
- KYNU (kynureninase)
- LGALS4 (galectin 4)
- LMO4 (LIM domain only 4)
- MAP7 (microtubule associated protein 7)
- MARS1 (methionyl-tRNA synthetase 1)
- MET (MET proto-oncogene, receptor tyrosine kinase)
- NFIL3 (nuclear factor, interleukin 3 regulated)
- NUPR1 (nuclear protein 1, transcriptional regulator)
- PCK2 (phosphoenolpyruvate carboxykinase 2, mitochondrial)
- PDCD4 (programmed cell death 4)
- PDLIM5 (PDZ and LIM domain 5)
- PLAAT3 (phospholipase A and acyltransferase 3)
- PNRC1 (proline rich nuclear receptor coactivator 1)
- PPARG (peroxisome proliferator activated receptor gamma)
- PSAT1 (phosphoserine aminotransferase 1)
- PTGER4 (prostaglandin E receptor 4)
- RGS13 (regulator of G protein signaling 13)
- RGS5 (regulator of G protein signaling 5)
- RNF114 (ring finger protein 114)
- SHMT2 (serine hydroxymethyltransferase 2)
- SLC1A4 (solute carrier family 1 member 4)
- SLC3A2 (solute carrier family 3 member 2)
- SLC7A11 (solute carrier family 7 member 11)
- SMC4 (structural maintenance of chromosomes 4)
- STC2 (stanniocalcin 2)
- TARS1 (threonyl-tRNA synthetase 1)
- TIPARP (TCDD inducible poly(ADP-ribose) polymerase)
- TRIB3 (tribbles pseudokinase 3)
- TSC22D3 (TSC22 domain family member 3)
- VAPB (VAMP associated protein B and C)
- WARS1 (tryptophanyl-tRNA synthetase 1)
- XIST (X inactive specific transcript)
- YPEL5 (yippee like 5)

Decreased expression (72):
- RPS4Y1 (ribosomal protein S4 Y-linked 1)
- DNAJA1 (DnaJ heat shock protein family (Hsp40) member A1)
- MREG (melanoregulin)
- TCN1 (transcobalamin 1)
- TIMP3 (TIMP metallopeptidase inhibitor 3)
- SHQ1 (SHQ1, H/ACA ribonucleoprotein assembly factor)
- AQP3 (aquaporin 3 (Gill blood group))
- GRSF1 (G-rich RNA sequence binding factor 1)
- PSMD12 (proteasome 26S subunit, non-ATPase 12)
- TYRP1 (tyrosinase related protein 1)
- LAMC2 (laminin subunit gamma 2)
- HSPA8 (heat shock protein family A (Hsp70) member 8)
- GRWD1 (glutamate rich WD repeat containing 1)
- STAP2 (signal transducing adaptor family member 2)
- EGR3 (early growth response 3)
- FABP5 (fatty acid binding protein 5)
- SLC25A32 (solute carrier family 25 member 32)
- CD200 (CD200 molecule)
- SCUBE2 (signal peptide, CUB domain and EGF like domain containing 2)
- MMP1 (matrix metallopeptidase 1)
- HSPA1A (heat shock protein family A (Hsp70) member 1A)
- MARCKSL1 (MARCKS like 1)
- RRAGD (Ras related GTP binding D)
- CCNF (cyclin F)
- IFI27 (interferon alpha inducible protein 27)
- CYTL1 (cytokine like 1)
- SYNCRIP (synaptotagmin binding cytoplasmic RNA interacting protein)
- HSPH1 (heat shock protein family H (Hsp110) member 1)
- CCDC86 (coiled-coil domain containing 86)
- PODXL (podocalyxin like)
- CCNE1 (cyclin E1)
- MSLN (mesothelin)
- SACS (sacsin molecular chaperone)
- CCL2 (C-C motif chemokine ligand 2)
- HSPE1 (heat shock protein family E (Hsp10) member 1)
- RBP1 (retinol binding protein 1)
- PSME3 (proteasome activator subunit 3)
- METTL13 (methyltransferase 13, eEF1A N-terminus and K55)
- SLC19A2 (solute carrier family 19 member 2)
- C3 (complement C3)
- LAGE3 (L antigen family member 3)
- EMP2 (epithelial membrane protein 2)
- KAZN (kazrin, periplakin interacting protein)
- LGALS3BP (galectin 3 binding protein)
- ASCL1 (achaete-scute family bHLH transcription factor 1)
- LAPTM4B (lysosomal protein transmembrane 4 beta)
- TLCD3A (TLC domain containing 3A)
- SRSF2 (serine and arginine rich splicing factor 2)
- PPIF (peptidylprolyl isomerase F)
- NOP16 (NOP16 nucleolar protein)
- ABHD2 (abhydrolase domain containing 2, acylglycerol lipase)
- DNAJB1 (DnaJ heat shock protein family (Hsp40) member B1)
- MAF (MAF bZIP transcription factor)
- INSIG1 (insulin induced gene 1)
- DLK1 (delta like non-canonical Notch ligand 1)
- IFI6 (interferon alpha inducible protein 6)
- QPRT (quinolinate phosphoribosyltransferase)
- PRAME (PRAME nuclear receptor transcriptional regulator)
- TEX10 (testis expressed 10)
- POLR1G (RNA polymerase I subunit G)
- GRPEL1 (GrpE like 1, mitochondrial)
- SST (somatostatin)
- HSPA6 (heat shock protein family A (Hsp70) member 6)
- FASN (fatty acid synthase)
- PNP (purine nucleoside phosphorylase)
- PLEKHB1 (pleckstrin homology domain containing B1)
- PLAT (plasminogen activator, tissue type)
- CCNE2 (cyclin E2)
- NSG1 (neuronal vesicle trafficking associated 1)
- MAT2A (methionine adenosyltransferase 2A)
- COPS7A (COP9 signalosome subunit 7A)
- SPON1 (spondin 1)

Gene list: BRD-K33272502_DG-041_U937_6.0_h_40.0_um
